Organism: Homo sapiens
Source: Enrichr library LINCS L1000 Chem Pert Consensus Sigs
Set type: genes differentially expressed after treatment with a drug or compound
Resource: https://maayanlab.cloud/sigcom-lincs/#/Download

Up-regulated or higher (247):
NXN GULP1 MAF TBC1D9B PIGG PROCR CAST ITGA4 EMP2 KRT6B OLFM1 CAMKK2 BPIFA1 VAMP8 RAB9A BAD P3H2 IGSF3 SLIT2 DHRS9 RASL11B PCDH17 SERPINB2 CRIM1 S100P
BMI1 IFI30 CES1 MUC16 FXYD5 IKZF1 ANXA3 PRDX2 NELL2 SFTPB MB CEACAM6 SDC4 MS4A3 F2R CCL21 CLEC7A ITPRID2 SLC75A1 S100A11 MAGEA1 PLPP2 DMXL2 RNASE6 ROBO1
SMARCD3 UPK1B IL2RB TUBB4B MARCKS SCGB2A1 FBN2 COL4A5 TLR4 KRT10 CHST1 C7 TBC1D4 MAFB PPL NDE1 ALB MAGEA3 CITED2 PIR ST6GALNAC5 GPI PDE2A THBS1 STAP2
LTF ADGRF5 CD36 EMP3 KRT7 KLRK1 NREP OSBPL1A DPYD SORBS2 CYBB GLIPR1 POLR3K PBX3 KDM6A ZEB2 CYB5A DSP ZNF302 HAL TNFSF10 TP63 OXTR VIM SPRR1B
ABHD17A CDA MEIS1 PRKCQ CTSC RAB38 PERP RFX5 NR2F6 ABLIM1 SERPINA1 NDUFS7 PALMD KRT14 FMO1 TAGLN2 TXN S100A12 MID1 RIN2 TUBA4A FXYD3 SRSF6 NPY1R PLSCR3
ZBED2 NCKAP1L FAM114A1 SERHL2 SCAND1 ALOX5AP CYP2J2 CHST7 HOPX CYP4B1 MYCBP TRIM29 CAV1 CKAP4 GSTP1 VCAN ATP5MC2 BSG SLC7A7 CHSY1 HOMER3 ZNF264 MARK1 SRD5A1 RXRA
RNF167 GZMK CAPN2 POU2AF1 MREG IRS2 GBP1 SLPI ASPA MRPS2 SERPINE2 LMO2 KMO FBXL12 MAGEA12 ABL1 CD8A ST6GALNAC2 NME5 PARP8 MS4A6A TMEM45A CPB1 PRKAR2B PIP
IMPA2 PBX1 FJX1 GPATCH8 TYRP1 BIN2 EVI5 SMC1A GUCY1A1 CXCL9 TREM1 NAV3 WDTC1 BASP1 PELO ADA2 CSRP2 AXL KRT17 TGFA HMG20B CDK6 SIK1 CLCA2 KRT6A
VSNL1 MAGEA6 MNDA FAM13A HNMT GNAS S100A9 IL32 RRM2 GOLGA8A PRDX3 SCGB1D2 LIMCH1 MCOLN1 BTN3A3 DHRS1 NDUFA7 CSTA SHTN1 RGL1 KLK7 TACSTD2 SERPINB5 PRKCH SFRP1
CKS1B SPRR1A CPM GABRP LYPD3 CLIC3 PLK1 LGALS1 MLLT3 FN1 NOP10 AQP3 S100A8 PTPRN2 BMP2 CCL5 GPSM3 CD37 KYNU RNASE1 PLXNC1 TFAP2C

Down-regulated or lower (248):
TUBB2B, ANXA7, BCL3, CD1E, DDX3Y, COL6A2, GAP43, ATP6V1H, LXN, TFF3, KDM3A, TPSAB1, DCXR, WT1, PRR4, RGCC, GLUD1, ZMAT3, CDH17, TBL1XR1, GALNT6, TIMP3, SORBS1, SAV1, REG3A,
TRIM22, CDC20, CFTR, NRIP3, PDE9A, RCAN1, IER3, ATP10B, ZFAND1, SLC39A14, HPRT1, STK39, IPO7, IGFBP5, MT1M, PCP4, CHI3L1, RCN2, TLK2, MMP7, AOC1, CRYBG1, ARFGEF1, DES, TGFBR2,
RARRES1, E2F2, ETHE1, ALDH5A1, PDE8B, PTGER2, PCDH9, IRF7, SHB, RRS1, MAGOH, SCRG1, COPS5, ZHX2, CASP10, ZIC1, LGALS3, SPATA20, SYNGR3, EIF1AY, DDX50, RPS4Y1, MYBL1, SNAPC1, CXCL3,
SLC12A2, TSPAN8, RBM34, TIMP4, CTSZ, DMBT1, SUPV3L1, RRAGC, IVNS1ABP, PSAT1, GPA33, DNTT, BMP7, GPR88, CHAC1, NOP53, ENO2, ANGPTL2, IFITM2, MMP12, TFF1, THBS2, TPSB2, CEMIP, RUBCNL,
CXCL5, PLOD2, AEBP1, HOXB7, HOXB6, SLC1A5, TM4SF20, MPPED2, NR4A2, ACAT2, ZEB1, SULT1C2, MAPK1, MTHFD2, CA2, ENPP1, ATP6V1D, COL6A3, TRAF5, LIF, ANO3, ARFGAP3, C1S, LGALS4, NRCAM,
DCN, APOA1, SLC67A1, SPARCL1, KDM5D, PLA2G2A, HK2, AKAP1, TMPRSS2, ATP1A2, DLD, IFNGR1, TNFAIP6, TCEAL2, NID2, NR1I2, SLC38A1, APOLD1, CEACAM1, CHEK1, C1QTNF3, CUL2, CYP2E1, CALB1, CYTL1,
RAD23B, PLCB1, RPP40, IFI27, COMP, METRN, STMN2, GSN, ERAP2, FABP1, PAK1IP1, MMP3, IFITM1, TMEM50A, SERPINA3, SOX9, ABCC3, LBP, CRP, UTP18, MYO5C, EPS8L3, PHLDA1, SDCBP, KRT20,
REG1B, CTH, ENPP2, IGSF1, DUOX2, IFRD1, SLC5A6, GALNT12, CCDC92, ADGRG2, GYG1, LSM5, CDC25B, PCK1, SRC, G0S2, GMDS, CRYAB, REG1A, MME, APOD, SPARC, COCH, CST1, GADD45A,
ABAT, SRGN, SLC1A1, PRKCA, FGFR1, GMPR, SV2C, TM7SF3, EPAS1, NPTX2, IGFBP4, CDKN2A, ITGA6, DHRS7, KLK3, BHLHE41, CREB3L1, ITGA10, PTGDS, RNF103, CNPY3, PCCA, SOD2, NECTIN3, CLPX,
ARG2, CD1B, RPIA, STC2, PLA1A, CLDN3, MAP1A, MUC13, SPAG9, SLC27A3, COPS7A, DPP4, TRIM37, EPS8, HACD2, GDF15, KLK2, RHOBTB3, ALDH6A1, CD9, RAB2A, CNN3, TSN

Gene set: GR-46611
